Organism: Homo sapiens
Source: Harmonizome dataset Tahoe Therapeutics Tahoe 100M Perturbation Atlas
Set type: drug perturbation
Association: gene-drug perturbation associations by differential expression of gene following drug perturbation
Measurement: gene expression by RNA-seq

Increased expression (16):
- HSP90B1 (heat shock protein 90 beta family member 1)
- PDE10A (phosphodiesterase 10A)
- RORA (RAR related orphan receptor A)
- CD55 (CD55 molecule (Cromer blood group))
- PLCB1 (phospholipase C beta 1)
- NCOA3 (nuclear receptor coactivator 3)
- HSPA5 (heat shock protein family A (Hsp70) member 5)
- TRIO (trio Rho guanine nucleotide exchange factor)
- HSP90AB1 (heat shock protein 90 alpha family class B member 1)
- ERO1A (endoplasmic reticulum oxidoreductase 1 alpha)
- LOC112694756 (uncharaterized LOC112694756)
- DST (dystonin)
- PGK1 (phosphoglycerate kinase 1)
- PABPC1 (poly(A) binding protein cytoplasmic 1)
- FN1 (fibronectin 1)
- RPS6 (ribosomal protein S6)

Decreased expression (23):
GAPDH, NKD1, VIM, HSP90AA1, ZBTB20, AKAP12, ROBO2, UBC, SERPINE1, PTMA, RPS16, ATP2B1, ASPH, NAV2, NAMPT, LMO7, MACF1, JMJD1C, FNDC3B, ZNF292, SNX9, ANXA2, LDHA

Gene list: Vortioxetine_NCI-H596
Vortioxetine perturbation in NCI-H596 cell line (Tahoe Therapeutics)
